CPC001 HCC515 6H-bapta-am-10.0
Homo sapiens, Enrichr library LINCS L1000 Chem Pert

Set type: genes differentially expressed after treatment with a drug or compound
Resource: https://clue.io/

Up-regulated or higher (116):
- AASS (aminoadipate-semialdehyde synthase)
- ABCA4 (ATP binding cassette subfamily A member 4)
- ABCC6 (ATP binding cassette subfamily C member 6)
- ABLIM1 (actin binding LIM protein 1)
- ACO2 (aconitase 2)
- ACP5 (acid phosphatase 5, tartrate resistant)
- ACVR1 (activin A receptor type 1)
- ADCY2 (adenylate cyclase 2)
- ADSL (adenylosuccinate lyase)
- AK2 (adenylate kinase 2)
- AMDHD2 (amidohydrolase domain containing 2)
- ANXA4 (annexin A4)
- AP3D1 (adaptor related protein complex 3 subunit delta 1)
- APBA1 (amyloid beta precursor protein binding family A member 1)
- APC (APC regulator of Wnt signaling pathway)
- APC2 (APC regulator of Wnt signaling pathway 2)
- ARAP2 (ArfGAP with RhoGAP domain, ankyrin repeat and PH domain 2)
- ARHGAP35 (Rho GTPase activating protein 35)
- ARID1A (AT-rich interaction domain 1A)
- ARIH1 (ariadne RBR E3 ubiquitin protein ligase 1)
- ARL4C (ARF like GTPase 4C)
- ARSD (arylsulfatase D)
- ART1 (ADP-ribosyltransferase 1)
- ASCL1 (achaete-scute family bHLH transcription factor 1)
- ATF4 (activating transcription factor 4)
- BAZ2A (bromodomain adjacent to zinc finger domain 2A)
- BBIP1 (BBSome interacting protein 1)
- BCR (BCR activator of RhoGEF and GTPase)
- BIRC2 (baculoviral IAP repeat containing 2)
- BRAP (BRCA1 associated protein)
- BTBD3 (BTB domain containing 3)
- BTD (biotinidase)
- C19orf53 (chromosome 19 open reading frame 53)
- C6orf62 (chromosome 6 open reading frame 62)
- CCDC7 (coiled-coil domain containing 7)
- CCDC81 (coiled-coil domain containing 81)
- CD164 (CD164 molecule)
- CD2BP2 (CD2 cytoplasmic tail binding protein 2)
- CD300A (CD300a molecule)
- CD3E (CD3 epsilon subunit of T-cell receptor complex)
- CD68 (CD68 molecule)
- CDC42EP1 (CDC42 effector protein 1)
- CDH11 (cadherin 11)
- CDK10 (cyclin dependent kinase 10)
- CEP57 (centrosomal protein 57)
- CEP76 (centrosomal protein 76)
- CHD3 (chromodomain helicase DNA binding protein 3)
- CIAPIN1 (cytokine induced apoptosis inhibitor 1)
- COCH (cochlin)
- COL4A1 (collagen type IV alpha 1 chain)
- COLGALT2 (collagen beta(1-O)galactosyltransferase 2)
- CORIN (corin, serine peptidase)
- CPD (carboxypeptidase D)
- CPS1 (carbamoyl-phosphate synthase 1)
- CRADD (CARD and death domain containing adaptor protein)
- CREB1 (cAMP responsive element binding protein 1)
- CTTN (cortactin)
- DCAF11 (DDB1 and CUL4 associated factor 11)
- DHPS (deoxyhypusine synthase)
- DMWD (DM1 locus, WD repeat containing)
- DNAH3 (dynein axonemal heavy chain 3)
- DPT (dermatopontin)
- DSP (desmoplakin)
- DUS1L (dihydrouridine synthase 1 like)
- ECEL1 (endothelin converting enzyme like 1)
- EIF3M (eukaryotic translation initiation factor 3 subunit M)
- ELK4 (ETS transcription factor ELK4)
- EPOR (erythropoietin receptor)
- EPS8L2 (EPS8 signaling adaptor L2)
- FAIM (Fas apoptotic inhibitory molecule)
- FAM149B1 (family with sequence similarity 149 member B1)
- FBXL12 (F-box and leucine rich repeat protein 12)
- FLJ42627 (uncharacterized LOC645644)
- FLNA (filamin A)
- FLT1 (fms related receptor tyrosine kinase 1)
- FOXG1 (forkhead box G1)
- GADD45B (growth arrest and DNA damage inducible beta)
- GAP43 (growth associated protein 43)
- GAS8-AS1 (GAS8 antisense RNA 1)
- GHR (growth hormone receptor)
- GNG5 (G protein subunit gamma 5)
- GRN (granulin precursor)
- GTF2H3 (general transcription factor IIH subunit 3)
- GTPBP1 (GTP binding protein 1)
- HBS1L (HBS1 like translational GTPase)
- HLA-DRA (major histocompatibility complex, class II, DR alpha)
- HOMER2 (homer scaffold protein 2)
- IFT122 (intraflagellar transport 122)
- ISOC1 (isochorismatase domain containing 1)
- ITFG1 (integrin alpha FG-GAP repeat containing 1)
- KAT6A (lysine acetyltransferase 6A)
- KIR2DS5 (killer cell immunoglobulin like receptor, two Ig domains and short cytoplasmic tail 5)
- KLHL21 (kelch like family member 21)
- MAPKBP1 (mitogen-activated protein kinase binding protein 1)
- MTHFD2 (methylenetetrahydrofolate dehydrogenase (NADP+ dependent) 2, methenyltetrahydrofolate cyclohydrolase)
- NCR3 (natural cytotoxicity triggering receptor 3)
- NKAPD1 (NKAP domain containing 1)
- PAX4 (paired box 4)
- PAX8 (paired box 8)
- PLCE1 (phospholipase C epsilon 1)
- PTK2B (protein tyrosine kinase 2 beta)
- RAB3GAP2 (RAB3 GTPase activating non-catalytic protein subunit 2)
- RAP1GAP (RAP1 GTPase activating protein)
- RC3H2 (ring finger and CCCH-type domains 2)
- REG1CP (regenerating family member 1 gamma, pseudogene)
- RETREG2 (reticulophagy regulator family member 2)
- RFX5 (regulatory factor X5)
- RHOV (ras homolog family member V)
- RNH1 (ribonuclease/angiogenin inhibitor 1)
- SFN (stratifin)
- SLC14A2 (solute carrier family 14 member 2)
- STIMATE (STIM activating enhancer)
- TANK (TRAF family member associated NFKB activator)
- TLCD3A (TLC domain containing 3A)
- TMEM267 (transmembrane protein 267)
- YJU2 (YJU2 splicing factor homolog)

Down-regulated or lower (77):
- ADAM17 (ADAM metallopeptidase domain 17)
- ADAMTS7 (ADAM metallopeptidase with thrombospondin type 1 motif 7)
- AFF1 (ALF transcription elongation factor 1)
- AHCYL2 (adenosylhomocysteinase like 2)
- AKR7A3 (aldo-keto reductase family 7 member A3)
- AMACR (alpha-methylacyl-CoA racemase)
- ANKRD2 (ankyrin repeat domain 2)
- AOX1 (aldehyde oxidase 1)
- APOBR (apolipoprotein B receptor)
- ARHGAP33 (Rho GTPase activating protein 33)
- ARHGAP35 (Rho GTPase activating protein 35)
- ATG3 (autophagy related 3)
- ATP5MJ (ATP synthase membrane subunit j)
- ATRAID (all-trans retinoic acid induced differentiation factor)
- BBS4 (Bardet-Biedl syndrome 4)
- BHLHE40 (basic helix-loop-helix family member e40)
- BLMH (bleomycin hydrolase)
- BTBD2 (BTB domain containing 2)
- CACNA1I (calcium voltage-gated channel subunit alpha1 I)
- CACNB1 (calcium voltage-gated channel auxiliary subunit beta 1)
- CALU (calumenin)
- CAPZA2 (capping actin protein of muscle Z-line subunit alpha 2)
- CD63 (CD63 molecule)
- CDC42 (cell division cycle 42)
- CHMP6 (charged multivesicular body protein 6)
- COPS7B (COP9 signalosome subunit 7B)
- CPNE6 (copine 6)
- CTRB2 (chymotrypsinogen B2)
- DIMT1 (DIM1 rRNA methyltransferase and ribosome maturation factor)
- EN1 (engrailed homeobox 1)
- ERVMER34-1 (endogenous retrovirus group MER34 member 1, envelope)
- GPD2 (glycerol-3-phosphate dehydrogenase 2)
- HFE (homeostatic iron regulator)
- HINT1 (histidine triad nucleotide binding protein 1)
- HLF (HLF transcription factor, PAR bZIP family member)
- HLTF (helicase like transcription factor)
- HSPG2 (heparan sulfate proteoglycan 2)
- IGHM (immunoglobulin heavy constant mu)
- IQCH (IQ motif containing H)
- IQSEC3 (IQ motif and Sec7 domain ArfGEF 3)
- ITIH4 (inter-alpha-trypsin inhibitor heavy chain 4)
- KCNK5 (potassium two pore domain channel subfamily K member 5)
- KLHL27 (kelch like family member 27)
- KNG1 (kininogen 1)
- LDHA (lactate dehydrogenase A)
- NPAS2 (neuronal PAS domain protein 2)
- NPRL3 (NPR3 like, GATOR1 complex subunit)
- NRIP3 (nuclear receptor interacting protein 3)
- PDE4DIP (phosphodiesterase 4D interacting protein)
- PGAM1 (phosphoglycerate mutase 1)
- PGRMC1 (progesterone receptor membrane component 1)
- PIGH (phosphatidylinositol glycan anchor biosynthesis class H)
- PLPP1 (phospholipid phosphatase 1)
- POLDIP3 (DNA polymerase delta interacting protein 3)
- PPFIBP2 (PPFIB scaffold protein 2)
- PPIA (peptidylprolyl isomerase A)
- PPIB (peptidylprolyl isomerase B)
- PPIC (peptidylprolyl isomerase C)
- PPID (peptidylprolyl isomerase D)
- PRR7 (proline rich 7, synaptic)
- PTPN13 (protein tyrosine phosphatase non-receptor type 13)
- RGS10 (regulator of G protein signaling 10)
- RPS6KB1 (ribosomal protein S6 kinase B1)
- RTN3 (reticulon 3)
- SESN1 (sestrin 1)
- SNHG20 (small nucleolar RNA host gene 20)
- SOS2 (SOS Ras/Rho guanine nucleotide exchange factor 2)
- STK10 (serine/threonine kinase 10)
- STMN1 (stathmin 1)
- TAX1BP1 (Tax1 binding protein 1)
- TBC1D1 (TBC1 domain family member 1)
- TBPL1 (TATA-box binding protein like 1)
- TCP10L3 (t-complex 10 like 3 (pseudogene))
- TMEM59L (transmembrane protein 59 like)
- UBE3C (ubiquitin protein ligase E3C)
- WASHC3 (WASH complex subunit 3)
- ZFAND5 (zinc finger AN1-type containing 5)
